Organism: Homo sapiens
Source: Enrichr library LINCS L1000 CRISPR KO Consensus Sigs
Set type: genes differentially expressed after knockdown, knockout, mutation or overexpression of the named gene
Resource: https://maayanlab.cloud/sigcom-lincs/#/Download

Up-regulated or higher (246):
ABAT, ABHD6, ACAA2, ACTC1, ADAM19, ADD3, ADI1, ADK, ADM, AIDA, AIM2, ALOX5, ANAPC13, ANOS1, APLNR, ARAP2, ARMCX3, ARMCX6, ARPP19, ASS1, ATG3, ATP1A2, AUH, BACH1, BANK1,
CA12, CCDC90B, CD79A, CD79B, CD99, CHAC1, CHPT1, CLDND1, CLEC2D, CNN2, CNTNAP2, COCH, COL11A1, CRABP1, CST1, CST4, CTSB, CTSK, CTSZ, CX3CR1, CXCL13, CXCL14, CXCL8, CYP1A2, DBI,
DDIT3, DERA, DIPK1A, DMTF1, DNAJB9, DNAJC15, DSG3, DUOX2, DUSP3, DYNLT3, ECM1, EFHD1, EHD3, EIF1AY, ENO3, EVI2A, FABP1, FAM162A, FBN2, FCMR, FERMT1, FNTA, FRZB, G0S2, GABBR1,
GBP2, GGCT, GGH, GGPS1, GJA1, GOLGA8A, GPRC5A, GREM1, GSPT2, GSTA4, GSTK1, HHEX, HILPDA, HK2, HSD17B4, HSD17B6, ID3, IFT25, IGFBP4, IGFBP5, IGFBP6, IGSF1, IKBKE, IL2RG, IL6ST,
ISG20, ITGAE, JAKMIP2, JCHAIN, KCNJ16, KDM5D, KIF2C, KRT14, KRT15, KRT17, KRT6B, LEF1, LGALS3BP, LIPG, LMO3, LRP4, LRRN3, LSM5, MAF, MAFB, MAN2A1, MANF, MAOA, MARCKSL1, MEF2C,
MFAP1, MFAP4, MKNK2, MMD, MRPL42, MRPS30, MS4A1, MT1H, MT1X, MXRA5, MXRA8, MYBL1, MYBPC1, NAMPT, NAT1, NDUFB4, NELL2, NID2, NIT2, NMRK1, NPY1R, NRN1, NTRK2, NUDT11, OAS1,
OGA, OLFM1, OLFML2A, OMG, OPN3, P2RX5, PCOLCE, PDCD10, PDCD4, PDE8B, PGGHG, PHLDA1, PIP, PKIA, PLEK2, PLS3, PLSCR3, POSTN, PPBP, PPP2R5C, PRDX1, PTGS2, PTTG1, RAB8B, RAMP3,
RBM34, RELB, RGS4, RIOK2, RNF128, RPA3, RPF1, RPS4Y1, S100A10, SAT1, SC5D, SCGB2A2, SCPEP1, SEC11A, SERP1, SERPINA1, SERPINB5, SERPINB9, SERPINE2, SERPINI1, SH3BGR, SH3BGRL3, SIAH2, SIRT3, SLC16A1,
SLC1A1, SLC2A1, SLC2A3, SLC30A1, SMAD3, SMAP1, SORD, SPINK4, SPOCK1, SPRR1B, SRD5A1, STC2, STEAP1, STX12, SWAP70, TBX3, TCL1A, TF, TFF1, TFF3, TG, THBS4, THY1, TMEM158, TMEM41B,
TMEM45A, TMT1A, TNC, TNS3, TPST2, TSHR, TSPAN7, TTN, TUBB2B, TUT7, TXNDC9, UAP1, UBE2E3, UCHL3, VCAN, VEGFC, VSNL1, WASHC3, XPO7, ZNF107, ZNF589

Down-regulated or lower (246):
ABCA3 ACP2 ACTN1 ADAMDEC1 ADAMTS1 ADGRG6 ADH1B AGAP1 AHNAK2 AHR AKAP12 AKR1C3 ALDH1A1 ALDH1A2 ALDH3B2 ANXA3 ANXA4 APLP1 AQP3 ARHGAP29 ASCL1 ASRGL1 ATP6V1B1 ATP9A BCAM
BCAT1 BCL2L1 BHLHE41 BRD4 BTBD3 C2CD5 CA2 CALHM2 CALML5 CASP10 CBX6 CD1E CD34 CD74 CDH6 CDR2L CEACAM8 CEBPA CENPB CFAP45 CHERP CHGA CHI3L1 CHL1 CHST1
CLDN10 CLGN CLIC5 CLU COG7 COL18A1 CPM CRIM1 CRISP3 CUX1 CYP4B1 DACH1 DAPK1 DEFA4 DEFB1 DEPP1 DGKZ DLK1 DPP4 DPYD DRAM1 DZIP1 EDN1 EHF EIF5A
ELANE EMX2 ENPP2 ERAL1 ETV5 FJX1 FLG FLNA FLOT2 FOLR1 FOXC1 FRMD4B FRY FXYD2 FXYD6 FZD6 GAREM1 GMPR GPNMB GRAMD1C GRB7 GUCY1A1 GUCY1B1 HELLS HNMT
HOXB2 HUWE1 IARS2 ID4 IGFBP2 IL15 IL1R1 IL6R INAVA ITGA4 KAZN KCNK3 KLK11 KLK5 KLK6 KLK7 KLK8 LAMA4 LAMC1 LAMP3 LAPTM4B LDLR LGR5 LPL LTBP3
LYPD1 MAP7 MBP MECOM MEIS1 MEIS2 MEOX2 MFAP5 MGAM MGLL MMP7 MREG MSLN MUC16 MUC4 MYB MYRF NAA15 NCAM1 NFKBIE NPR1 NPR3 NQO1 NR2F2 NRCAM
NRP1 NXN OAT OBSL1 P4HB PALMD PAPSS2 PCGF2 PCSK1N PDPK1 PEG3 PKD2 PLAGL1 PLCB1 PODXL PPFIBP1 PPP1CB PPP1R15A PRG2 PRMT1 PROM1 PRR7 PRUNE2 PSMD3 PTGER4
PTP4A3 PTX3 PUF60 RAB11FIP1 RAD23A RAI2 RASGRP1 RBM38 RBMS1 REG3A RGL1 RHOBTB1 RIMBP2 RNASE1 S100A12 S100A9 SCARA3 SCGB2A1 SCGN SEZ6L2 SFTPC SHB SIK1 SLC22A4 SLC26A2
SLC34A2 SLC38A6 SLC3A1 SLC44A4 SLC4A2 SMAD1 SMC1A SORL1 SOSTDC1 SOX17 SPAG1 SPON1 SPRY1 SPTBN1 SRC SST ST18 ST3GAL6 TARP TBC1D8 TCIM TFEC THBS1 TLE4 TMEM231
TNFAIP2 TNFSF10 TPM4 TPPP3 TRIB2 TRIM28 TSPAN12 TSPYL5 UBE2M UBE2S UCP2 UNC13B UPK3B VPS13C VWF WFDC2 WT1 WWTR1 YBX3 ZDHHC11 ZNF512B

Gene list: KLK3
